Organism: Homo sapiens
Source: Harmonizome dataset CM4AI KOLF21J CRISPRi Gene Perturbation Atlas
Set type: gene perturbation
Association: gene-gene perturbation associations by differential expression of gene A following perturbation of gene B
Measurement: gene expression by RNA-seq

Increased expression (233):
PCDHB11, LRRD1, NR1H4, FGD2, COLEC10, KLRK1, BTN1A1, CABP4, TSG101, ZNF467, RRAD, NAPSA, RASL10A, SLC35D3, SLC22A16, SYCP2, MEP1B, TMPRSS11B, HLX, FOLR1, SLFN11, RHOXF2B, AGTR1, CXorf65, PROB1,
WT1, SHISA7, ZEB2, ADAT3, WNT8B, SLC37A2, TAS2R13, ACOT12, MPL, BMP5, FAM110D, RGL4, NRROS, GJB5, OSBPL7, SIGLEC7, LRG1, SCNN1G, NEU4, GPR20, ADAD2, SLC23A3, OR12D2, LVRN, TRIM67,
TMEM276-ZFTRAF1, ATP5F1E, FYB1, CCDC9B, ZNF728, AVPR1A, ADPRHL1, GPR35, ZG16, C9orf43, TRIM31, DEPP1, NSG2, DRC11L, CIMIP2A, C8orf90, GREP1, OR52P1, AKAIN1, ARMH2, H1-8, CLXN, CBLIF, MYEOV, DOK7,
GRAP, KLRF1, MIA, NHLRC4, S1PR4, OR8D4, AXDND1, CD47, FAM43B, CLEC3A, EDAR, GJD2, S100B, CSAG1, HNF1B, WNT9B, PNPLA1, ABHD15, IL1R1, C6, C7, TSPO2, OVOL1, ITK, SGCG,
GP1BB, S100Z, GCOM1, NANOGNB, NOX1, CYP2A6, KLF2, KAZALD1, GML, ADAM7, CALHM2, NPFFR1, OR9A2, AQP7, A3GALT2, KCNK9, APLNR, MR1, RAD21L1, DNAH12, NXNL1, ZSCAN10, CLDN34, GPR12, THTPA,
AKNAD1, PAGE4, CD27, RGS7, SLC25A31, POU4F1, SERPINB2, ESPNL, GAS2L2, ADAM18, LMX1B, DKK1, DRC1, AFF3, DMRT1, CLEC4G, MAB21L2, C2CD4A, PHOX2A, C8orf89, KLK15, CATIP, TTC16, COPS4, KLK2,
CFAP47, CFH, RNF19A, RERGL, GPR179, ASCL1, MAGEA12, BANF2, ASAH2, SNTN, ABCD2, TNS2, TGM4, TEX38, AGPAT4, MT1A, CARNS1, KIF19, TMEM184B, ERMN, WFDC11, BOLL, NRGN, GPD2, NEUROD2,
TBC1D26, NLRP8, DNAH8, ALOX5AP, PSMA8, CS, SYCE2, ZNF425, WASF3, MAMLD1, ZNF853, MMP12, SLC26A7, PARD3B, TSEN15, ZNF429, ATPSCKMT, ZNF83, RALY, TTC29, CREBRF, EXT2, DNALI1, THAP11, ADGRV1,
RAB25, DTNB, RND1, METTL22, PPP2R5B, ZNF14, LUC7L3, PARD6B, NDUFV2, UBQLN1, LGI4, ZNF681, DMGDH, SSUH2, RNF220, PGK1, STXBP5L, SLC15A2, CMKLR2, STS, KRABD5, SLC15A1, THOC3, SLC38A2, RNF8,
ZMYM1, TMEM231, MTF1, MFAP3, PAMR1, TFR2, PLEKHM3, ERVMER34-1

Decreased expression (126):
CPM, PCDHB16, SH3RF3, OPN1SW, PDCD2, PADI3, INHBA, TMEM101, ZNF783, PRAM1, PRKG2, ZDHHC11B, PSMC3, FSD2, ST8SIA4, DEPDC1, H2BC8, CCDC196, MYLK4, HFE, VSTM4, AHR, RLN1, DGKQ, PIWIL4,
PRKACB, NRG4, ADORA1, TMEM221, PCGF5, CNTNAP1, KPNA7, COX7A2L, ZNF740, ANKFN1, DCST1, PRMT2IP, ATP8B1, CAND2, PSORS1C2, CA9, HES2, C2orf80, SLC39A5, LRRC32, ANKS4B, PCDHA11, ILDR2, CFP, AMN,
PALLD, COX8C, CFAP119, ATP5MGL, CCDC178, GJA4, RSPH10B, SLA2, GFAP, WDR64, CYSLTR1, DGCR6, ZFP57, PLIN4, GABRR2, IHO1, CORO1B, RCBTB2, ITPRIPL1, UBC, BLM, WDR11, PTDSS1, ATOSB, ENOX1,
SMC1B, CARS2, COMMD10, VCF1, ADCY2, CSAD, PRICKLE3, SOS1, PTPN13, PRPF31, AMZ2, GPR155, AAK1, TM6SF2, SDR42E2, CLOCK, AP2A1, ASIC1, DHX8, COMMD2, PLTP, E2F2, TAF1D, SUDS3, CHD2,
NENF, ATF6B, RAB7A, SLC35D4, TAC1, HTR1F, DHFR, GARIN2, LDLRAD4, IQANK1, DYNC2H1, NIPSNAP1, ESRRG, DCBLD1, CAMKMT, ZNF182, TMEM14A, C8orf33, RAD9A, ZNF780A, ABL2, ZNF658, SMIM36, CEP43, GNAI2,
C11orf24

Set: SYT11
synaptotagmin XI. This gene is a member of the synaptotagmin gene family and encodes a protein similar to other family members that are known calcium sensors and mediate calcium-dependent regulation of membrane trafficking in synaptic transmission. The encoded protein is also a substrate for ubiquitin-E3-ligase parkin. The gene has previously been referred to as synaptotagmin XII but has been renamed synaptotagmin XI to be consistent with mouse and rat official nomenclature. [provided by RefSeq, Apr 2010] (NCBI Entrez Gene Database, 23208)
